# BRD-A45498368_WYE-125132_LNCAP_3_h_1.11_um

Organism: Homo sapiens
Source: Harmonizome dataset LINCS L1000 CMAP Signatures of Differentially Expressed Genes for Small Molecules
Set type: small molecule perturbation
Association: gene-small molecule associations by differential expression of gene following small molecule perturbation
Measurement: gene expression by L1000 assay

Increased expression (19):
- ADGRG2 (adhesion G protein-coupled receptor G2)
- 1060P11.3
- CDKN2A (cyclin dependent kinase inhibitor 2A)
- TFPI2 (tissue factor pathway inhibitor 2)
- ARID5B (AT-rich interaction domain 5B)
- SOX4 (SRY-box transcription factor 4)
- F2R (coagulation factor II thrombin receptor)
- SAT1 (spermidine/spermine N1-acetyltransferase 1)
- NAV2 (neuron navigator 2)
- PTN (pleiotrophin)
- CHI3L1 (chitinase 3 like 1)
- KDM3A (lysine demethylase 3A)
- SELENOP (selenoprotein P)
- GPR137B (G protein-coupled receptor 137B)
- COL9A3 (collagen type IX alpha 3 chain)
- GADD45A (growth arrest and DNA damage inducible alpha)
- GOLGA8B (golgin A8 family member B)
- TNC (tenascin C)
- GOLGA8A (golgin A8 family member A)

Decreased expression (37):
- NNMT (nicotinamide N-methyltransferase)
- PI3 (peptidase inhibitor 3)
- MUC5AC (mucin 5AC, oligomeric mucus/gel-forming)
- DDIT4 (DNA damage inducible transcript 4)
- TMEM47 (transmembrane protein 47)
- PPP1R3C (protein phosphatase 1 regulatory subunit 3C)
- SLC6A14 (solute carrier family 6 member 14)
- KIF5B (kinesin family member 5B)
- LEF1 (lymphoid enhancer binding factor 1)
- GATA2 (GATA binding protein 2)
- CD36 (CD36 molecule (CD36 blood group))
- ITGAE (integrin subunit alpha E)
- CHAC1 (ChaC glutathione specific gamma-glutamylcyclotransferase 1)
- LAMP5 (lysosome associated membrane protein 5)
- CDC45 (cell division cycle 45)
- C6orf62 (chromosome 6 open reading frame 62)
- LYZ (lysozyme)
- CDC25A (cell division cycle 25A)
- PSPH (phosphoserine phosphatase)
- RRS1 (regulator of ribosome synthesis 1)
- CSTA (cystatin A)
- SNAP25 (synaptosome associated protein 25)
- GPRC5A (G protein-coupled receptor class C group 5 member A)
- SST (somatostatin)
- PLXNC1 (plexin C1)
- GATA3 (GATA binding protein 3)
- AKR1C3 (aldo-keto reductase family 1 member C3)
- SPAG4 (sperm associated antigen 4)
- PLAC8 (placenta associated 8)
- CSF2RB (colony stimulating factor 2 receptor subunit beta)
- SERPINB2 (serpin family B member 2)
- IFI27 (interferon alpha inducible protein 27)
- PSCA (prostate stem cell antigen)
- PRSS3 (serine protease 3)
- FLRT3 (fibronectin leucine rich transmembrane protein 3)
- MAT2A (methionine adenosyltransferase 2A)
- NOP16 (NOP16 nucleolar protein)
